Organism: Homo sapiens
Source: Enrichr library Drug Perturbations from GEO
Set type: genes differentially expressed after treatment with a drug or compound
Resource: http://www.ncbi.nlm.nih.gov/geo/

Up-regulated or higher (390):
NOPCHAP1, TRIB1, CXCL8, CDAN1, SLC4A5, TMEM132A, HNRNPA1P33, ULBP1, MOAP1, SNHG8, LIME1, CCL2, ARC, SNORD52, TJAP1, LAPTM4A, TSC22D1, PTGS2, RGS2, KHDC4, SHROOM4, RRAD, DMC1, SLC25A24, TRIB3,
PPP1R15A, RHOB, MXD1, GCNT3, CEBPG, SNAPC2, PID1, SPINK1, RAX2, CCL3, GOLGA6L6, FCAR, BMP2, GPT2, GCNA, SPOCD1, INHBE, MCMDC2, RNA28S5, OSER1, IRAK2, MAFF, DUSP19, CSF2RA, LEP,
ABLIM3, MAFB, ITCH-IT1, SRXN1, SLC16A6, ZNF738, EPB41L4A-AS1, RNF103, ITPK1-AS1, BCL6, SLC7A5, ZC3H12A, KLHL21, PTGR1, DDIT3, STK36, RPL13AP6, SIK1, ZNF14, SOD2, N4BP2, DDX51, CSRNP2, RUSC2, CREBRF,
SNORD3C, RND3, MEG3, IL6, DNAJB9, NAT9, IL1A, PAXIP1-DT, SLC25A37, DUSP5, ZNF223, RN7SK, H2AC6, C21orf58, EAPP, ZNF876P, SNORD46, RNVU1-7, LOC613037, C11orf96, FOS, PTGES, DMWD, ATF5, H2AJ,
HBEGF, MINDY1, TNFAIP3, DTWD2, CLDN15, SNORD83B, ZIC2, TNFSF9, GCGR, STC2, SNORD3A, CDKN1A, RPL28, DENR, NUPR1, WARS1, SNORD105, ABRAXAS1, CCN1, CTH, AKR1D1, CCL20, LRRFIP1, SNORA73A, SLC25A51,
CHRNA5, CCBE1, TMEM106A, HSPA6, CMKLR2, ZNF674, FARSB, TMEM17, SPSB3, MTHFD2, RSRP1, ALPP, ZNF786, STX1A, SAT2, FAM53C, SERPINB2, RNU4-2, MAP1LC3B, LILRB3, TNFSF14, EAF1, PHGDH, SNORD55, GABARAPL1,
MCM8, LRRC37BP1, SNORD56, BAMBI, HAX1, COX19, GEM, MT1M, ARL16, ZNF486, IER3, RNU1-28P, SNORD25, ZNF549, USP49, SMG1P1, TP53INP1, COX14, MKNK2, SLC44A4, PLIN5, HSPA7, RPL10L, BRSK1, UQCRBP1,
RMRP, ARGLU1, CYP4B1, VCX, IL36RN, SNHG5, LOC100128288, MARCKSL1, KCTD13, SNHG1, SLC16A12, RASD1, FGF2, HSD17B7, ATF4, H2AC18, TOB1, NXF1, FKBP14, MIR1282, SNORD68, GJC1, SNORA67, CBS, NAMPT,
RNU6ATAC, RNU4-1, HSPB8, NISCH, SNHG6, RNU6-15P, SNORA14B, SNORD80, PDRG1, PSAT1, SRSF5, OCIAD1, MYLIP, CCL3L3, SLC71A3P, RNA18S5, NPIPB5, FOXC1, CCDC125, SNORA63, AHR, PMAIP1, MBD4, PAX8-AS1, SNORD13,
ZNF652, ALB, QRFPR, CCL26, VTRNA1-1, H2BC21, ZNF430, TRIAP1, SAT1, IL17RD, COA8, IRS2, ID2, RNVU1-18, MIR302C, H1-0, CNNM4, SNORD96A, PDE4C, TMEM191A, OAZ2, ZFP36, EVI5, IL1B, COL7A1,
SNORD95, CXCL2, ZFAS1, CHMP1B, BRD2, SNORA80A, RHBDL2, PNPT1, CLK1, PI3, NUBPL, TXNRD1, SNORD12C, SNORD99, IFFO1, SSTR2, SNORA62, C2orf69, WDR74, SESN2, MSC, CRYAB, HOXA5, RPL7L1, BEX2,
HKDC1, IER2, SNHG7, TRIM22, SLC3A2, CCN2, MIGA1, RELB, MAP3K8, SLC1A5, TDRD1, SNORD12, GPR68, AOC4P, EIF1B, ULBP2, IL10, C3orf52, DAPP1, SNORD14A, ASNS, AIRE, RNU1-3, RNU1-1, MAGT1,
FOSB, FNBP4, ZNF682, AKR1C4, SNORD104, RNA5S9, NFKBIZ, C5AR1, SNORA61, H4C14, IL11, HACD4, PINLYP, SERTAD1, DUSP1, TMEM267, GADD45B, CHAC1, ZFAND2A, H2AC19, BLZF1, CFAP74, LOC729603, KLF4, TMEM138,
IL18, TNFSF15, TUFT1, PPA2, SNHG15, ZNF69, RIMBP3, ZNF577, MYC, CBX4, LMOD3, EGR1, GDF15, HYPK, XTBD1, SNORA7B, EREG, INIP, ZNF557, PTGR2, RPPH1, SLC39A14, SNHG17, HAUS2, AHSA2P,
SNORA57, SNORA28, LINC01018, ST3GAL1, CSRNP1, CYB561D1, RNU11, NPIPA1, DEDD2, SNORD16, RNU2-1, CRABP2, YRDC, RNU6-1, SNORD100, GABPB2, DRC9, CSF2, SNHG11, KLHL28, MT1G, RIT1, RNY1, ANKRA2, RAMP2-AS1,
LOC100134868, ATF3, CSF3, RNY4, SGK1, BTG2, LILRB1, GADD45A, NLRP8, SNORD14C, EGR2, BMS1P1, MMP14, LIF, SNORD3D

Down-regulated or lower (210):
BBX, NLGN1, CXXC5, NR2F1, STRADB, SLC35B4, TPM4, ESYT2, SAMD9, HILPDA, LYPD6, MYOF, APLN, SLC35A3, AVPI1, LIX1L, POGLUT3, KIF11, TENM4, SLC2A1, NCAPD2, NFIB, CBX1, DPYSL3, SHROOM2,
FTO, FEN1, CCNF, MLEC, FADS1, BARD1, D2HGDH, UGGT1, CKAP2L, TENM3, CHD9, VGLL3, PTGFRN, DDX46, CPSF2, SMC2, HASPIN, SUPT16H, TXNDC5, TOP2A, DCBLD2, ENC1, SNAR-A1, ZNF395, CDH11,
METTL2A, RNGTT, HSPA5, KIF20A, SACK1D, USP47, RPS6KA4, NFIX, IGF2BP3, PAPSS2, TPX2, FJX1, ICMT, HACD2, KPNB1, ATAD3B, PRR16, CPNE3, ATAD2, CERS6, ALDH18A1, PRSS23, CPA4, SPATS2L, KIF4A,
IPO8, FBN1, KIAA0319L, SUCLG2, TMEM245, PRKAR2A, MPP4, PSMD2, CTNNAL1, FAM114A1, PRR11, GXYLT1, HEG1, SCD, POLQ, CAMK2N1, LPP, H4C3, RAD23B, KIF20B, FEZ2, OSTM1, MIMS2, CHAF1B, MCM6,
ITGA2, SYNCRIP, TM7SF3, CENPE, ANKIB1, NTNG1, COL5A2, MYLK, DNAJC13, MLH1, MCM5, TBL1X, DSG2, NREP, NETO2, SLC16A2, ZHX3, COL6A3, CA9, SLITRK5, MCM4, MIX23, YTHDF2, HS3ST3A1, C2CD2,
KIAA1549L, RNFT2, DENND5B, MTMR4, FLNB, PFKFB4, SRBD1, CDH4, ST8SIA5, CAV1, SUV39H1, ASPM, PARP1, FAM171A1, WNT7B, TUBGCP4, SYT13, VCAN, SAPCD2, CALU, FAM120A, NOMO3, LNPK, UHRF1, PTPN11,
CRACR2B, MSH6, DLGAP5, C18orf54, KIF14, INSIG2, WDR36, GTSE1, TFB1M, MELK, SLC16A3, RAD51AP1, COL1A2, MYO5A, BHLHE41, BLOC1S1, ALCAM, PBK, STK39, DEPP1, ZNF25, TMEM181, PCYOX1, GPAM, PSMB4,
SFXN1, SKIC3, NDRG1, CHMP3, GPSM2, CALM1, NCAPG, IRS1, PRKCA, EIF3CL, TYMS, PRC1, IGFBP3, GNAI2, CEP55, DHFR, RRM1, CPD, CENPF, ACTN4, PSMD5, SECISBP2L, FOSL1, LOX, EML4,
BUB1, TIMELESS, IARS2, ETV1, AXL, TTF2, FAM20C, SLC1A1, PGAM1, NMT2

Set: Y15 23627197 human GSE43452 sample 2554
Study: GSE43452
